HELT
Homo sapiens, CM4AI KOLF21J CRISPRi Gene Perturbation Atlas, Harmonizome

Up-regulated genes (215):
C1QTNF1, A4GALT, TMEM217, MSRB2, ZC3HC1, CTXN3, CNTF, CPNE6, GIGYF1, CSMD3, ADGRF1, C11orf96, ANKRD53, BEAN1, DICER1, MOV10L1, OR52P1, MSMP, ACOT1, GPR33, ZGPAT, C6orf58, CYP3A4, BTBD16, FGF6,
YPEL4, SLAMF1, SPACDR, ANGPTL3, IL17B, OR10AG1, KARS1, C7, UGT2B15, KLHL6, TEK, GJD3, AKR1C2, OR2J2, ZNF662, NOG, DERPC, RUNX3, CLEC5A, RAB12, TMC2, FPR1, RFPL3, GABARAPL2, VSIR,
TBC1D3B, DMRTB1, EXOC1L, LRRIQ4, ATOH8, CLDN24, ABT1, PNPLA1, DRD4, GPR78, GATA2, MAGEB2, MMP23B, TREX2, EIF2B4, NRGN, RASSF10, CASQ1, OSR2, ANAPC15, RAB36, SLC6A1, AP2A1, TMEM156, FCER1G,
TEX48, PPP1R9B, RB1, ARHGAP20, SOX1, SCRT1, PTGER2, GNAT1, PRR29, GSTA1, MORN5, ATP6V1C2, KCNF1, FNIP2, MAGEA9B, ISL1, IFT27, CIMIP6, ALDH8A1, CHMP5, ZNF136, CEBPA, COQ3, LRRC73, TG,
LRRC46, SPMIP1, PLEK2, WFDC1, ASB5, HPX, SAR1A, UQCC4, MAG, PPP1R2B, S100PBP, SLC5A11, C1orf87, SIRPB2, TBPL2, CTXN2, NDP, GSDMC, AIPL1, OXR1, GLT8D2, COX8C, BTNL8, ST8SIA4, CDH10,
MSTO1, GALNTL5, MOS, CMTM2, RNASE11, RASSF6, ZFP41, MYH13, FOXQ1, BPIFC, KLK2, WDFY4, MTX3, ADAMTSL2, CXCR4, MNX1, DHH, KIAA0825, MRM2, MAGOHB, PHYHIPL, MPL, GPD1, TMEM95, CCDC9B,
TBX22, ERVV-1, IFNK, INSYN2B, PHF7, GJB3, CERKL, TBC1D3I, GOLGA6B, ELF5, CIB4, SPDYE6, MR1, TRAF3IP3, PTK6, TAS2R50, ZPLD1, PGR, SIX2, MAP3K2, DSTYK, MMP20, IL36B, SLC10A1, RTL8A,
TAL2, CDHR5, AMN1, PAX7, RASAL3, ART1, GPR61, ITPRID1, GABRB2, TBXA2R, CHI3L2, PCDHB9, C2CD4A, SDHAF1, LRRC56, INKA1, CHIT1, SFTPB, COL8A2, KLF9, MRGPRX3, PRR18, SPHK1, TBC1D3L, ADA,
GCNT1, FIMP1, UBXN2B, FOXG1, IL36R, NT5E, LAGE3, RPH3AL, NTNG1, APOBEC4, LHX2, EDN1, CLEC4G, UNC80, CFAP299
